Organism: Homo sapiens
Source: Harmonizome dataset CMAP Signatures of Differentially Expressed Genes for Small Molecules
Set type: small molecule perturbation
Association: gene-small molecule associations by differential expression of gene following small molecule perturbation
Measurement: gene expression by microarray

Increased expression (98):
TBCD, CD300C, USP29, ST8SIA3, KYNU, APBB2, KIF3C, SMPD1, DNMBP, LIMS2, MYBL1, NEBL, KCNJ3, B9D1, KIR2DL5A, H2AX, PLEK2, SIGLEC8, PTGDS, SGK2, IL1A, R3HDM1, GLT8D2, LAMP3, PGLYRP1,
PPP1R16B, FLVCR2, RCN3, NTF3, RBM26, CTSF, MED27, QPCTL, THAP3, CXCR3, OR2C1, SGPP1, CRTC1, TSPYL5, CNNM2, ASPH, CCN3, BGN, ATXN2L, TLE3, ADAM28, TM4SF20, C11orf16, BMP8A, CACFD1,
JAK3, KCNMB1, POLR2L, POU2F3, SPINK4, WIPI1, CDS2, MDM2, CYP3A5, H2BC9, ENPP1, TAGLN3, SNX13, KHDRBS3, SCAPER, TNFRSF12A, EPN2, SLC11A2, AMDHD2, KRT81, PPP1R15A, KHSRP, IL18RAP, HYAL3, KIF24,
ATP2B2, PPARD, SFN, BMP7, KANK1, PYGB, RO60, KHK, G6PC2, ARHGAP6, GAL3ST4, FZR1, ITGAX, PRKCZ, MFAP3L, AKT3, EFNA3, SLC28A1, ZER1, SLC20A2, STRN, IL7, RSPH14

Decreased expression (98):
ERN2, RAB33B, COLEC10, SNAPC2, MON1B, NUDT6, ZNF432, LIG4, ZNF862, CDIP1, FAM163A, FGL1, PODXL2, PI4KA, AXIN1, KLK5, TCP11L1, JUNB, IGFLR1, TLCD3A, KIF20A, RELB, PLCB3, ZC4H2, DNAL4,
CKB, SLC4A2, MICAL3, LRP2, ZC3H12A, C22orf46P, FANCC, LAIR2, KAT2B, GEMIN8, SERTAD3, KATNIP, ZBTB39, USP27X, DSPP, ZBTB10, MTA2, NCS1, CD82, GAB2, C1QTNF3, GID8, C8orf44, SCD5, SLC38A12,
SLC12A6, BHLHE41, HAL, ZSCAN26, PRAF2, SLC3A1, STXBP1, TSPAN32, MRM1, DOC2A, ZNF134, ASPN, FAM204A, STUM, LINC00339, BTF3P12, VCPIP1, ALKBH4, STIM1, KLF1, NR1H3, HAMP, TMEM209, FAM222B, NIPAL2,
SLC2A9, CLCN5, PISD, MUL1, SPACA9, CBX4, P2RX5, DENND1C, ZNF747, CDH10, FBRS, CCDC85C, GRIP2, DDN, EPHX1, CLCN6, PPP1R3C, TMEM242, IL2RG, MYBBP1A, ZNF574, GRPR, LOC729164

Gene set: flavoxate-2373
